Organism: Homo sapiens
Source: Enrichr library LINCS L1000 Chem Pert
Set type: genes differentially expressed after treatment with a drug or compound
Resource: https://clue.io/

Up-regulated or higher (55):
- AASS (aminoadipate-semialdehyde synthase)
- ACD (ACD shelterin complex subunit and telomerase recruitment factor)
- ACTB (actin beta)
- ADAM28 (ADAM metallopeptidase domain 28)
- AKIRIN2-AS1
- AKR1A1 (aldo-keto reductase family 1 member A1)
- ALDH7A1 (aldehyde dehydrogenase 7 family member A1)
- ALDOB (aldolase, fructose-bisphosphate B)
- ALPK1 (alpha kinase 1)
- APEH (acylaminoacyl-peptide hydrolase)
- APOBEC3A (apolipoprotein B mRNA editing enzyme catalytic subunit 3A)
- AQP1 (aquaporin 1 (Colton blood group))
- ARHGEF3 (Rho guanine nucleotide exchange factor 3)
- ARL6IP4 (ARF like GTPase 6 interacting protein 4)
- ATP13A1 (ATPase 13A1)
- ATP1A1 (ATPase Na+/K+ transporting subunit alpha 1)
- ATP2C1 (ATPase secretory pathway Ca2+ transporting 1)
- ATP5F1D (ATP synthase F1 subunit delta)
- ATXN10 (ataxin 10)
- CCNC (cyclin C)
- CDH2 (cadherin 2)
- CERS4 (ceramide synthase 4)
- CHML (CHM like Rab escort protein)
- CYP1A2 (cytochrome P450 family 1 subfamily A member 2)
- DBP (D-box binding PAR bZIP transcription factor)
- DCAF17 (DDB1 and CUL4 associated factor 17)
- DEFB1 (defensin beta 1)
- EHD2 (EH domain containing 2)
- EZH1 (enhancer of zeste 1 polycomb repressive complex 2 subunit)
- FPGS (folylpolyglutamate synthase)
- GTF2H2B (general transcription factor IIH subunit 2B (pseudogene))
- HLF (HLF transcription factor, PAR bZIP family member)
- HSPH1 (heat shock protein family H (Hsp110) member 1)
- IGF1R (insulin like growth factor 1 receptor)
- IKBKB (inhibitor of nuclear factor kappa B kinase subunit beta)
- IKBKE (inhibitor of nuclear factor kappa B kinase subunit epsilon)
- ILK (integrin linked kinase)
- IMPDH1 (inosine monophosphate dehydrogenase 1)
- INF2 (inverted formin 2)
- ITPR1 (inositol 1,4,5-trisphosphate receptor type 1)
- LHCGR (luteinizing hormone/choriogonadotropin receptor)
- LRPAP1 (LDL receptor related protein associated protein 1)
- MICALL1 (MICAL like 1)
- NOX1 (NADPH oxidase 1)
- NR4A3 (nuclear receptor subfamily 4 group A member 3)
- PIGH (phosphatidylinositol glycan anchor biosynthesis class H)
- PPP1R12B (protein phosphatase 1 regulatory subunit 12B)
- RAB27A (RAB27A, member RAS oncogene family)
- RAD51C (RAD51 paralog C)
- RAP1GAP (RAP1 GTPase activating protein)
- SOX11 (SRY-box transcription factor 11)
- TBP (TATA-box binding protein)
- TG (thyroglobulin)
- ZNF821 (zinc finger protein 821)
- ZNF83 (zinc finger protein 83)

Down-regulated or lower (28):
ACYP2 RASA1 B9D2 CD44 HOXA11 ENSA AHNAK ITGB5 CYLD ATG3 CEP68 RNMT RRP1B CUL9 CLU BLTP2 ITCH FAT1 NFIB IGFBP1 MIA2 DHDDS ATAD2 MOK PLXND1
ACTL7A HCG4B ARHGAP35

Gene list: CPC019 HCC515 6H-BRD-K00007652-10.0
